Organism: Homo sapiens
Source: Harmonizome dataset Tahoe Therapeutics Tahoe 100M Perturbation Atlas
Set type: drug perturbation
Association: gene-drug perturbation associations by differential expression of gene following drug perturbation
Measurement: gene expression by RNA-seq

Increased expression (100):
- SMAD3 (SMAD family member 3)
- TPT1 (tumor protein, translationally-controlled 1)
- RPL23 (ribosomal protein L23)
- MYH9 (myosin heavy chain 9)
- LPP (LIM domain containing preferred translocation partner in lipoma)
- ZNF292 (zinc finger protein 292)
- EIF1 (eukaryotic translation initiation factor 1)
- PRELID2 (PRELI domain containing 2)
- PLEC (plectin)
- TMSB4X (thymosin beta 4 X-linked)
- GBE1 (1,4-alpha-glucan branching enzyme 1)
- RPL37A (ribosomal protein L37a)
- LUC7L3 (LUC7 like 3 pre-mRNA splicing factor)
- UBE2E2 (ubiquitin conjugating enzyme E2 E2)
- GOLGA4 (golgin A4)
- FNDC3B (fibronectin type III domain containing 3B)
- ANKRD11 (ankyrin repeat domain 11)
- EEF1A1 (eukaryotic translation elongation factor 1 alpha 1)
- IGF2BP2 (insulin like growth factor 2 mRNA binding protein 2)
- MACROD2 (mono-ADP ribosylhydrolase 2)
- RPS6 (ribosomal protein S6)
- CTNNB1 (catenin beta 1)
- MPRIP (myosin phosphatase Rho interacting protein)
- SRRM2 (serine/arginine repetitive matrix 2)
- AGAP1 (ArfGAP with GTPase domain, ankyrin repeat and PH domain 1)
- RPL11 (ribosomal protein L11)
- FHIT (fragile histidine triad diadenosine triphosphatase)
- TRIM2 (tripartite motif containing 2)
- EEF2 (eukaryotic translation elongation factor 2)
- AFDN (afadin, adherens junction formation factor)
- RNF145 (ring finger protein 145)
- RPL9 (ribosomal protein L9)
- CAMTA1 (calmodulin binding transcription activator 1)
- RPS3 (ribosomal protein S3)
- RPL31 (ribosomal protein L31)
- IMMP2L (inner mitochondrial membrane peptidase subunit 2)
- RPS8 (ribosomal protein S8)
- RPS12 (ribosomal protein S12)
- ANKRD10 (ankyrin repeat domain 10)
- FLNB (filamin B)
- LRRFIP2 (LRR binding FLII interacting protein 2)
- FLNA (filamin A)
- RPL7A (ribosomal protein L7a)
- CTBP2 (C-terminal binding protein 2)
- KRT7 (keratin 7)
- ELF3 (E74 like ETS transcription factor 3)
- KDM6A (lysine demethylase 6A)
- GULP1 (GULP PTB domain containing engulfment adaptor 1)
- NPM1 (nucleophosmin 1)
- RPL26 (ribosomal protein L26)
- ANP32B (acidic nuclear phosphoprotein 32 family member B)
- PPP1R15A (protein phosphatase 1 regulatory subunit 15A)
- USP9X (ubiquitin specific peptidase 9 X-linked)
- ARHGAP26 (Rho GTPase activating protein 26)
- RPL13A (ribosomal protein L13a)
- UPP1 (uridine phosphorylase 1)
- ZBTB20 (zinc finger and BTB domain containing 20)
- ATXN1 (ataxin 1)
- SHB (SH2 domain containing adaptor protein B)
- PPP2R2A (protein phosphatase 2 regulatory subunit Balpha)
- NACA (nascent polypeptide associated complex subunit alpha)
- PACSIN2 (protein kinase C and casein kinase substrate in neurons 2)
- APP (amyloid beta precursor protein)
- TBL1XR1 (TBL1X/Y related 1)
- PUM1 (pumilio RNA binding family member 1)
- B2M (beta-2-microglobulin)
- HNRNPA2B1 (heterogeneous nuclear ribonucleoprotein A2/B1)
- PTK2 (protein tyrosine kinase 2)
- ZFAND3 (zinc finger AN1-type containing 3)
- RPS29 (ribosomal protein S29)
- BHLHE40 (basic helix-loop-helix family member e40)
- RPS27A (ribosomal protein S27a)
- FHIP1A (FHF complex subunit HOOK interacting protein 1A)
- PLCB4 (phospholipase C beta 4)
- RPLP2 (ribosomal protein lateral stalk subunit P2)
- SBF2 (SET binding factor 2)
- HIVEP2 (HIVEP zinc finger 2)
- OGA (O-GlcNAcase)
- SET (SET nuclear proto-oncogene)
- RPS19 (ribosomal protein S19)
- DNM2 (dynamin 2)
- WWOX (WW domain containing oxidoreductase)
- MSI2 (musashi RNA binding protein 2)
- GARS1 (glycyl-tRNA synthetase 1)
- FXR1 (FMR1 autosomal homolog 1)
- UTRN (utrophin)
- ANXA1 (annexin A1)
- RPL5 (ribosomal protein L5)
- ABTB2 (ankyrin repeat and BTB domain containing 2)
- RPL34 (ribosomal protein L34)
- DDIT4 (DNA damage inducible transcript 4)
- NEDD4L (NEDD4 like E3 ubiquitin protein ligase)
- PRRC2C (proline rich coiled-coil 2C)
- RPL38 (ribosomal protein L38)
- MBNL2 (muscleblind like splicing regulator 2)
- RYK (receptor like tyrosine kinase)
- ZMIZ1 (zinc finger MIZ-type containing 1)
- YWHAG (tyrosine 3-monooxygenase/tryptophan 5-monooxygenase activation protein gamma)
- LMNA (lamin A/C)
- SETD5 (SET domain containing 5)

Decreased expression (100):
- GAPDH (glyceraldehyde-3-phosphate dehydrogenase)
- MT2A (metallothionein 2A)
- POTEF (POTE ankyrin domain family member F)
- MKI67 (marker of proliferation Ki-67)
- TXNRD1 (thioredoxin reductase 1)
- CCND1 (cyclin D1)
- ENO1 (enolase 1)
- TPM4 (tropomyosin 4)
- PKM (pyruvate kinase M1/2)
- IGFBP3 (insulin like growth factor binding protein 3)
- DLC1 (DLC1 Rho GTPase activating protein)
- ZFP36L1 (ZFP36 like 1 zinc finger CCCH-type)
- CD44 (CD44 molecule (IN blood group))
- LDHA (lactate dehydrogenase A)
- DCBLD2 (discoidin, CUB and LCCL domain containing 2)
- LAMC2 (laminin subunit gamma 2)
- SMC4 (structural maintenance of chromosomes 4)
- TMSB10 (thymosin beta 10)
- VCL (vinculin)
- FTH1 (ferritin heavy chain 1)
- EGR1 (early growth response 1)
- SIPA1L3 (signal induced proliferation associated 1 like 3)
- TUBB (tubulin beta class I)
- ITGB8 (integrin subunit beta 8)
- SEMA3C (semaphorin 3C)
- HMGA2 (high mobility group AT-hook 2)
- SMURF2 (SMAD specific E3 ubiquitin protein ligase 2)
- ITGB1 (integrin subunit beta 1)
- DIAPH3 (diaphanous related formin 3)
- ATAD2 (ATPase family AAA domain containing 2)
- ASPH (aspartate beta-hydroxylase)
- LAMA4 (laminin subunit alpha 4)
- ANLN (anillin, actin binding protein)
- HSP90AA1 (heat shock protein 90 alpha family class A member 1)
- HMGA1 (high mobility group AT-hook 1)
- HSP90B1 (heat shock protein 90 beta family member 1)
- NF1 (neurofibromin 1)
- TUBA1B (tubulin alpha 1b)
- FTL (ferritin light chain)
- ITGA6 (integrin subunit alpha 6)
- VDAC1 (voltage dependent anion channel 1)
- BRIP1 (BRCA1 interacting DNA helicase 1)
- CAPN2 (calpain 2)
- AHNAK (AHNAK nucleoprotein)
- TAOK1 (TAO kinase 1)
- UACA (uveal autoantigen with coiled-coil domains and ankyrin repeats)
- PFN1 (profilin 1)
- XRCC5 (X-ray repair cross complementing 5)
- ECT2 (epithelial cell transforming 2)
- NSD2 (nuclear receptor binding SET domain protein 2)
- RNF168 (ring finger protein 168)
- PPDPF (pancreatic progenitor cell differentiation and proliferation factor)
- CREB5 (cAMP responsive element binding protein 5)
- HELLS (helicase, lymphoid specific)
- CDCP1 (CUB domain containing protein 1)
- SEPTIN10 (septin 10)
- LMAN1 (lectin, mannose binding 1)
- NT5E (5'-nucleotidase ecto)
- HMGB1 (high mobility group box 1)
- AXL (AXL receptor tyrosine kinase)
- MT1X (metallothionein 1X)
- XPO1 (exportin 1)
- PHLDB2 (pleckstrin homology like domain family B member 2)
- WDR45B (WD repeat domain 45B)
- MSANTD3 (Myb/SANT DNA binding domain containing 3)
- SLC25A24 (solute carrier family 25 member 24)
- BRCA1 (BRCA1 DNA repair associated)
- TOPBP1 (DNA topoisomerase II binding protein 1)
- BICC1 (BicC family RNA binding protein 1)
- JPT2 (Jupiter microtubule associated homolog 2)
- NCEH1 (neutral cholesterol ester hydrolase 1)
- TUBB4B (tubulin beta 4B class IVb)
- ATP5F1B (ATP synthase F1 subunit beta)
- GAS2L3 (growth arrest specific 2 like 3)
- PHIP (PHIP subunit of CUL4-Ring ligase complex)
- VMP1 (vacuole membrane protein 1)
- ETS1 (ETS proto-oncogene 1, transcription factor)
- BICD1 (BICD cargo adaptor 1)
- ATAD5 (ATPase family AAA domain containing 5)
- CBX3 (chromobox 3)
- PARP4 (poly(ADP-ribose) polymerase family member 4)
- SETX (senataxin)
- SPRED2 (sprouty related EVH1 domain containing 2)
- BRCA2 (BRCA2 DNA repair associated)
- TOP2A (DNA topoisomerase II alpha)
- ANXA2 (annexin A2)
- TSC22D2 (TSC22 domain family member 2)
- DOCK4 (dedicator of cytokinesis 4)
- YWHAZ (tyrosine 3-monooxygenase/tryptophan 5-monooxygenase activation protein zeta)
- CANX (calnexin)
- MMS22L (MMS22 like, DNA repair protein)
- YBX1 (Y-box binding protein 1)
- CLTC (clathrin heavy chain)
- CENPK (centromere protein K)
- FGD6 (FYVE, RhoGEF and PH domain containing 6)
- SRGAP1 (SLIT-ROBO Rho GTPase activating protein 1)
- MAP3K2 (mitogen-activated protein kinase kinase kinase 2)
- ROCK2 (Rho associated coiled-coil containing protein kinase 2)
- SH3KBP1 (SH3 domain containing kinase binding protein 1)
- FANCL (FA complementation group L)

Gene set: Irinotecan (hydrochloride)_HEC-1-A
Irinotecan (hydrochloride) perturbation in HEC-1-A cell line (Tahoe Therapeutics)
